Set: BRD-K69932463_AZD-8055_SKBR3_24_h_1.11_um
Species: Homo sapiens
Database: Harmonizome dataset LINCS L1000 CMAP Signatures of Differentially Expressed Genes for Small Molecules
Set type: small molecule perturbation
Association: gene-small molecule associations by differential expression of gene following small molecule perturbation
Measurement: gene expression by L1000 assay

Increased expression (77):
- 1060P11.3
- ABCG1 (ATP binding cassette subfamily G member 1)
- ADAM10 (ADAM metallopeptidase domain 10)
- AKAP9 (A-kinase anchoring protein 9)
- AMIGO2 (adhesion molecule with Ig like domain 2)
- ASMTL (acetylserotonin O-methyltransferase like)
- ATP9A (ATPase phospholipid transporting 9A)
- BHLHE41 (basic helix-loop-helix family member e41)
- C5AR1 (complement C5a receptor 1)
- CCNG2 (cyclin G2)
- CD55 (CD55 molecule (Cromer blood group))
- CDK14 (cyclin dependent kinase 14)
- CDK19 (cyclin dependent kinase 19)
- CDK7 (cyclin dependent kinase 7)
- CEACAM6 (CEA cell adhesion molecule 6)
- CEMIP (cell migration inducing hyaluronidase 1)
- CLDN10 (claudin 10)
- CYTH1 (cytohesin 1)
- DAPK1 (death associated protein kinase 1)
- DEPTOR (DEP domain containing MTOR interacting protein)
- DUSP4 (dual specificity phosphatase 4)
- ELF3 (E74 like ETS transcription factor 3)
- ERBB4 (erb-b2 receptor tyrosine kinase 4)
- FOXO3 (forkhead box O3)
- GDF15 (growth differentiation factor 15)
- GLUL (glutamate-ammonia ligase)
- GPR137B (G protein-coupled receptor 137B)
- H2AC6 (H2A clustered histone 6)
- HBP1 (HMG-box transcription factor 1)
- HES1 (hes family bHLH transcription factor 1)
- HPGD (15-hydroxyprostaglandin dehydrogenase)
- IFI16 (interferon gamma inducible protein 16)
- IFI27 (interferon alpha inducible protein 27)
- IFITM1 (interferon induced transmembrane protein 1)
- IGBP1 (immunoglobulin binding protein 1)
- IQGAP1 (IQ motif containing GTPase activating protein 1)
- IRS1 (insulin receptor substrate 1)
- KLHL24 (kelch like family member 24)
- LCN2 (lipocalin 2)
- LRRC17 (leucine rich repeat containing 17)
- LY75 (lymphocyte antigen 75)
- MAFF (MAF bZIP transcription factor F)
- MAN2A1 (mannosidase alpha class 2A member 1)
- MARCKS (myristoylated alanine rich protein kinase C substrate)
- MEIS1 (Meis homeobox 1)
- MGLL (monoglyceride lipase)
- MINDY2 (MINDY lysine 48 deubiquitinase 2)
- MVP (major vault protein)
- N4BP2L1 (NEDD4 binding protein 2 like 1)
- NEAT1 (nuclear paraspeckle assembly transcript 1)
- NMI (N-myc and STAT interactor)
- PPBP (pro-platelet basic protein)
- RAB9A (RAB9A, member RAS oncogene family)
- RCBTB2 (RCC1 and BTB domain containing protein 2)
- RGS10 (regulator of G protein signaling 10)
- RPS6KA2 (ribosomal protein S6 kinase A2)
- RRAS2 (RAS related 2)
- S100A12 (S100 calcium binding protein A12)
- S100P (S100 calcium binding protein P)
- SECISBP2L (SECIS binding protein 2 like)
- SLC6A14 (solute carrier family 6 member 14)
- SP100 (SP100 nuclear body protein)
- SPDEF (SAM pointed domain containing ETS transcription factor)
- SPTLC2 (serine palmitoyltransferase long chain base subunit 2)
- SWAP70 (switching B cell complex subunit SWAP70)
- SYF2 (SYF2 pre-mRNA splicing factor)
- SYNJ2 (synaptojanin 2)
- TFPI2 (tissue factor pathway inhibitor 2)
- TJP2 (tight junction protein 2)
- TSC22D1 (TSC22 domain family member 1)
- VNN1 (vanin 1)
- WASL (WASP like actin nucleation promoting factor)
- WDR45 (WD repeat domain 45)
- WFDC2 (WAP four-disulfide core domain 2)
- WIPI1 (WD repeat domain, phosphoinositide interacting 1)
- ZNF185 (zinc finger protein 185 with LIM domain)
- ZNF277 (zinc finger protein 277)

Decreased expression (105):
- ADH1B (alcohol dehydrogenase 1B (class I), beta polypeptide)
- AKR1B10 (aldo-keto reductase family 1 member B10)
- AURKA (aurora kinase A)
- BIRC5 (baculoviral IAP repeat containing 5)
- C3 (complement C3)
- CA2 (carbonic anhydrase 2)
- CCL2 (C-C motif chemokine ligand 2)
- CCNA2 (cyclin A2)
- CDC42 (cell division cycle 42)
- CDK1 (cyclin dependent kinase 1)
- CDKN3 (cyclin dependent kinase inhibitor 3)
- CENPA (centromere protein A)
- CENPU (centromere protein U)
- CKS1B (CDC28 protein kinase regulatory subunit 1B)
- CKS2 (CDC28 protein kinase regulatory subunit 2)
- COL1A2 (collagen type I alpha 2 chain)
- COL4A6 (collagen type IV alpha 6 chain)
- COQ2 (coenzyme Q2, polyprenyltransferase)
- CXCL1 (C-X-C motif chemokine ligand 1)
- CXCL12 (C-X-C motif chemokine ligand 12)
- CYCS (cytochrome c, somatic)
- DCK (deoxycytidine kinase)
- DCN (decorin)
- DDX3Y (DEAD-box helicase 3 Y-linked)
- DEGS1 (delta 4-desaturase, sphingolipid 1)
- E2F2 (E2F transcription factor 2)
- EBP (EBP cholestenol delta-isomerase)
- EIF4E (eukaryotic translation initiation factor 4E)
- ELOVL6 (ELOVL fatty acid elongase 6)
- FABP7 (fatty acid binding protein 7)
- FCER1A (Fc epsilon receptor Ia)
- FGF2 (fibroblast growth factor 2)
- FRZB (frizzled related protein)
- GCLM (glutamate-cysteine ligase modifier subunit)
- GINS1 (GINS complex subunit 1)
- GLIPR1 (GLI pathogenesis related 1)
- GRB14 (growth factor receptor bound protein 14)
- H2AZ1 (H2A.Z variant histone 1)
- HACD2 (3-hydroxyacyl-CoA dehydratase 2)
- HIGD1A (HIG1 hypoxia inducible domain family member 1A)
- HLA-DQA1 (major histocompatibility complex, class II, DQ alpha 1)
- HNRNPAB (heterogeneous nuclear ribonucleoprotein A/B)
- HSPA14 (heat shock protein family A (Hsp70) member 14)
- HSPA1A (heat shock protein family A (Hsp70) member 1A)
- ICMT (isoprenylcysteine carboxyl methyltransferase)
- IGFBP5 (insulin like growth factor binding protein 5)
- KPNA2 (karyopherin subunit alpha 2)
- KRT14 (keratin 14)
- KRT15 (keratin 15)
- KRT5 (keratin 5)
- KRT6A (keratin 6A)
- KRT6B (keratin 6B)
- LBR (lamin B receptor)
- LUM (lumican)
- MALT1 (MALT1 paracaspase)
- MGP (matrix Gla protein)
- MRPL3 (mitochondrial ribosomal protein L3)
- MYBL2 (MYB proto-oncogene like 2)
- MYCBP (MYC binding protein)
- MYLK (myosin light chain kinase)
- NME1 (NME/NM23 nucleoside diphosphate kinase 1)
- NPY1R (neuropeptide Y receptor Y1)
- PCCB (propionyl-CoA carboxylase subunit beta)
- PCDH9 (protocadherin 9)
- PCNA (proliferating cell nuclear antigen)
- PCOLCE2 (procollagen C-endopeptidase enhancer 2)
- PDE4D (phosphodiesterase 4D)
- PGAM1 (phosphoglycerate mutase 1)
- PLAAT1 (phospholipase A and acyltransferase 1)
- PLK1 (polo like kinase 1)
- PLN (phospholamban)
- PNP (purine nucleoside phosphorylase)
- PPIC (peptidylprolyl isomerase C)
- PTGDS (prostaglandin D2 synthase)
- PTP4A1 (protein tyrosine phosphatase 4A1)
- PTTG1 (PTTG1 regulator of sister chromatid separation, securin)
- RAB5IF (RAB5 interacting factor)
- RAD51C (RAD51 paralog C)
- RARRES1 (retinoic acid receptor responder 1)
- REEP1 (receptor accessory protein 1)
- RFX5 (regulatory factor X5)
- RRM2 (ribonucleotide reductase regulatory subunit M2)
- S100A2 (S100 calcium binding protein A2)
- S100A7 (S100 calcium binding protein A7)
- SCD (stearoyl-CoA desaturase)
- SCRG1 (stimulator of chondrogenesis 1)
- SFN (stratifin)
- SKIC8 (SKI8 subunit of superkiller complex)
- SLC7A5 (solute carrier family 7 member 5)
- SORBS1 (sorbin and SH3 domain containing 1)
- SPARCL1 (SPARC like 1)
- SPCS1 (signal peptidase complex subunit 1)
- SRPRB (SRP receptor subunit beta)
- SRSF7 (serine and arginine rich splicing factor 7)
- SYNM (synemin)
- TGFBI (transforming growth factor beta induced)
- TMEM45A (transmembrane protein 45A)
- TMEM97 (transmembrane protein 97)
- TNC (tenascin C)
- TPSAB1 (tryptase alpha/beta 1)
- TRA2B (transformer 2 beta homolog)
- TUBG1 (tubulin gamma 1)
- UBE2S (ubiquitin conjugating enzyme E2 S)
- UCHL3 (ubiquitin C-terminal hydrolase L3)
- ZWINT (ZW10 interacting kinetochore protein)
